furazolidone
Homo sapiens, DSigDB

Evidence: expression signature from Connectivity Map microarrays

Down in HL60 cells (37):
PIDD1 F12 PTGS2 ANKRD12 TCF7L2 TCF3 VCAN NUCKS1 HCAR3 COX5B PANK3 DIDO1 SLC6A8 FZD5 HECTD4 BANP EPS15L1 LIMK2 RPS11 TMEM45A ATP6V0E1 MINDY1 RAB2A ZNF672 EGR1
CTSK FBXO11 MINK1 MZF1 SDC4 TBC1D30 PTGS1 ZNF136 WIPF2 KRCC1 H3-3A PRRC2C

Up in HL60 cells (41):
PDE6C FAM149A MYH3 PRKAR1A EFCC1 VDAC1 KCNK3 LAMB1 OLIG2 CYP39A1 FGFR2 ID1 NECTIN1 TRPC7 CREM MYH4 RBPMS CXCL14 CD24 CSHL1 TJP3 ADAM22 DOK4 MDM2 MYL7
CDH6 DLX6 SEMA3A CYP2A7P1 ALPP CWH43 PPP1R3A NRXN2 CYLC1 KCNB2 CTNNA1P1 MTMR3 CAVIN3 TTC22 DSPP RPL3L

Down in PC3 cells (4):
EIF4A1, SNORA48, SNORA67, SNORD10
